Organism: Homo sapiens
Source: Enrichr library LINCS L1000 Chem Pert
Set type: genes differentially expressed after treatment with a drug or compound
Resource: https://clue.io/

Up-regulated or higher (58):
WFDC8, SOS2, CASKIN2, HAVCR1, BMP3, SHTN1, FOXC2, HNRNPH2, TAPBPL, HSPG2, ACSBG1, MELK, HLTF, TAF6, CCND2, CHMP6, KLF9, ACD, EN2, DTNA, IL12A, JPT2, ARSD, ARHGDIA, PMM2,
PNMA2, IGF1R, ODR4, NPAS2, KDM3A, FOXF1, BDH2, ITGA2B, PRPF18, INHBE, NSMAF, LAMC3, DPM2, ITGA2, CD93, HOXB8, ITGA4, NRL, AOX1, DICER1, ARHGAP19, NRF1, IFRD1, LOC100287483, ARID4B,
DBI, HLF, NFE2L2, ATOSB, ADRA1A, NPRL3, TAF1A, ERAP1

Down-regulated or lower (66):
ACADL, ACO2, ADGRB3, ADI1, AP3D1, AQP5, ARHGAP25, ARHGAP33, ASGR1, ATF4, BABAM2, BAD, BCLAF1, BCR, C2CD2, CALM1, CD86, CDC14A, CMPK1, COPS8, CPNE3, CUEDC1, CUL4A, CUL4B, CXXC1,
DAXX, DHRS7, DTX2, EIF3M, EIF5A, ERBB2, ESRRA, FAM120A, FBXO9, FOXO4, FTSJ1, GAP43, GREM2, GRID2, HBB, HHLA1, HSPB1, HSPG2, IARS2, IDH2, IFNW1, IGFBP1, IGFBP2, KIAA0753, LMF2,
LSR, MAPKAPK5, MYL9, NOS2, PLXND1, PNKP, PTPN21, RITA1, STAT5B, THAP11, TIMM17B, TRIM13, TUBB6, ZNF821, ZNF83, ZNF91

Gene list: CPC012 ASC 24H-ossk 645683-10.0
